Set: JAK2 ACTIVEMUTANT MOUSE GSE21842 SAMPLE 1901
Species: Mus musculus
Database: KEA3, kinase perturbations GEO library
Content: genes that change after a single kinase is perturbed (GEO study)

Genes (338):
GM19913 Gm1070 4833419E13Rik Fsd2 Ppp2r2b Ptprf Lrrtm2 Bace2 D5Ertd798e Agmo Dennd2a Wfdc2 Adgrg5 A630057N01Rik D530037H12Rik Sh3gl3 Tgfb3 5830443J22Rik Cap1 Nudt11 Entpd4 5830408B19Rik 4930588G05Rik Sult2b1 D9Wsu90e
Elavl4 Smoc1 5330406M23Rik Kifc3 C430003N24Rik Masp2 Ggt1 B930053N05Rik Trim30b Gm4983 Mgme1 LOC553089 Shisa9 Airn 9630019E01Rik Adrb2 N4bp3 9630013D21Rik Tlcd5 Pabpc4l Zfp429 BC018473 2310008B10Rik Pkp2 Tex15
Slc25a31 Cfap300 Jchain Zfp874a Ssxb1 Ctso Atp2b4 Dsc2 2900006B11Rik Snx5 A330075M08Rik Arhgef16 Kcnip3 2310079F09Rik Gm9873 Ttc39a Phldb2 Gbp6 Eif2s1 Npas2 5430404G13Rik D1Ertd564e D5Ertd255e 5830400J07Rik Samd5
Slc5a9 Panx2 Corin B430007K19RIK Cfap57 AA409368 9130004J05Rik Col1a2 Gm4354 Iglc2 Gem Hoxb6 Btla Ighg D7Ertd558e 6030487A22Rik 2310050P20Rik Pfn2 Trp53bp1 Gbp8 9030425L15Rik Dusp4 Ndrg4 D1Ertd75e 2310076G05Rik
Lrrc8e Ighg1 Prkaa2 Igkv6-23 Zfp532 Eps8l1 Angptl7 D930050J11 Ssu72 A130012E19Rik Cd14 B230354O11Rik Cables1 Ccn3 2900092N22Rik Sla2 Zcchc3 BC026600 Rsl1 130004C03 Cpne8 Chrnb1 Hspb8 Neb Spaca1
9030622M22Rik Trim12a Trpc6 Pou2af1 6430501K19Rik D130051D11Rik 1810010H24Rik B930025B16Rik Hsph1 C130078N14 C78115 Ptprm Proca1 D3Ertd740e 4933411B09Rik Xist B830007D08Rik BC023969 Polr3f 9330161A08RIK AY036118 C79946 Rps15a-ps6 Bhlhe40 AI120166
5730410E19RIK Ide Gm4274 GM7111 Pla2g4b Plcxd2 LOC640746 AU021001 Lax1 Rab39a Tgm2 Klf12 B930012P20Rik 8030497I03Rik Tspan12 Fads3 5930405F01Rik Zfp600 Ccdc117 D130062J10Rik B430203I24Rik 2900072G11Rik D330040H18Rik Dsg2 Zfp619
C030027H14Rik Slc27a2 Afg2b BC023105 C430042M11Rik Zfp712 A930004J17Rik Gm21953 Chad B130040O20Rik AU021760 C78704 C030043A13Rik Ldb2 Gria2 4930480K15Rik Clu GM20120 Slc6a15 GM19729 LOC433053 Postn Fmn2 C130051F05Rik D14Ertd725e
Ccnb1ip1 Lmo7 Plet1os Lancl3 Zfp783 AI451458 Tox Als2cl 4930447C04Rik Mela Spin2-ps2 Ocln Pcp4l1 Igf2r D5Wsu152e Smim48 Sel1l3 Fam171b Sdc4 4632427E13Rik Trim6 8430408J09Rik Upk3bl LOC100504841 Lbp
Nrk Slc16a12 Pgr Zfp354b Spint1 Unc5cl Pygm Hdgfl3 Cracdl AA407331 Igkv1-117 Gm15122 5830436I19RIK Gask1b B930096F20RIK Igkv8-30 Pakap Gm16867 Dubr Zfp691 9430029E18Rik Gbp10 Rftn2 Bag3 Trim30d
Nbea AL023008 Faxc Ddx4 Heg1 Bpifc Nat1 Kif21a Hormad2 C80256 Tshz3 Npr2 Cxcl12 C78692 Jdp2 Vegfa Tns2 Emcn Trim5 Ighg2b Htra3 2810455B08Rik Mtmr9 Mkrn3 D9Ertd292e
C230011H18Rik Atp10d Polr3gl Serpinh1 Unc5a Greb1 Slc52a3 Klhl32 D030028M11Rik Fgfbp3 Nudt10 5730405O12Rik AA407881 Tmie Bank1 Ifi44l Fam167a Atosa Foxa3 Krabd5 Igkv12-46 Lrmda Meiob Prkg1 Capn3
Xlr3b Ankrd52 Blk C130057M05Rik A930012M21Rik Fxyd1 Xkr6 5930427L02Rik Khdrbs3 AU014876 Trim34a GM20021 Syt9 Abcg3 Ccdc73 AA408251 D7Ertd183e 2810043O03Rik Errfi1 Cep250 Zfp354a Thbs1 Krt85 A430108E01RIK BC028789
C130068B02Rik BC046401 LOC75771 Stx19 Slc13a2 A330106F07Rik Zfp456 H2-T7 6720407P12Rik A130009I22Rik Tmem121b 4931406E20Rik 9930024M15Rik
